KISS1R knockdown 96h PC3
Homo sapiens, Enrichr library L1000 Kinase and GPCR Perturbations

Set type: genes differentially expressed after knockdown, knockout, mutation or overexpression of the named gene
Resource: https://clue.io/

Up-regulated or higher (300):
AAK1, ABCC5, ABCD1, ACOX3, AGGF1, AHDC1, ALPI, ANGPT4, ANGPTL3, AOC4P, ARSF, ATG5, BLCAP, BMP3, BMP7, BRME1, BTN2A2, C2CD2L, C5, CACNG2, CAMTA2, CARD9, CARS1, CASP10, CASP5,
CASZ1, CBLB, CBY1, CCDC30, CCL2, CCL22, CCNG2, CD36, CDK3, CDR1, CEACAM3, CELF3, CEND1, CEP131, CHD4, CHD9, CHRNE, CHTOP, CLDN16, CLTB, CNGA1, CNNM2, CNOT2, CREB1, CRISP1,
CRTC1, CSNK1D, CSNK1E, CTNS, CXCL6, CYP2B6, CYRIB, DCAF4, DDIT4, DHDDS, DLX2, DMD, DNAJB5, DNAJC6, DSTN, EFNA4, EFR3B, EGR4, EIF1AY, ENTPD1, EP300, EPB41L4A, EPHA7, EPN2, EPS15L1,
ERC2-IT1, EXOSC5, F11, FAM204A, FBXO46, FBXW10B, FCGR2C, FEM1C, FEZF2, FFAR3, FGF2, FGF23, FLJ21369, FOXL2, FTSJ3, FUT9, GABPA, GABRA6, GAPDH, GARRE1, GATA2, GDF11, GDI1, GFRA1, GJD2,
GNAZ, GNG3, GNL3LP1, GP9, GPRASP1, GRIK5, GRM5, GUCY1A2, GYPA, HBP1, HCN4, HES1, HHIPL2, HIRIP3, HPS1, HTR1A, IAPP, IGHG1, IGKV1D-8, IL12B, IL15RA, IL18RAP, IL22, IL23A, IL3,
ILF3, INO80D, JAK3, JPH2, KCNAB3, KCNK10, KCNQ3, KCNV1, KDM6B, KDM8, KIAA0319, KIAA1654, KIF3B, KRT83, KSR1, LARP7, LINC01587, LOC100131532, LOC100131825, LOC100272216, LOC100272228, LOC339290, LOC647070, LOC730227, LOC92249,
LPAR4, LUZP4, MAD2L1BP, MAML3, MAP3K11, MAP3K20, MAP3K3, MASP2, MBD1, MBTD1, MGRN1, MINK1, MKRN3, MMADHC, MOGAT2, MVP, MYH8, MYO1C, NCAPD2, NDRG1, NDUFB4, NEUROD6, NF1, NGLY1, NNAT,
NOP2, NR1H2, NRBP1, NSD3, OR2J2, OR2S2, OR6A2, OSBPL11, PAX3, PCBP1, PCDHB1, PCDHGA8, PDCD6, PDX1, PDYN, PELO, PHB2, PHF20L1, PKM, PLK2, PNRC1, PPBPP2, PRDM9, PRG3, PRO2964,
PRSS8, PSME3IP1, PTGER3, RAB6B, RABGGTB, RANBP3, RAP1GAP, RBPJ, REPS1, RFPL3, RFX1, RFX3, RGS1, RIMS1, RIPK2, RPGR, RPL18, RPS2P45, RRN3, RSL24D1, RUNX1T1, RXFP3, RYR2, S100A1, S100A5,
SACK1E, SAMSN1, SCIN, SCN11A, SCN2B, SCN7A, SEC24D, SEMA3D, SERPINA3, SETD6, SFRP5, SH3BP2, SIGLEC7, SIK2, SLC24A2, SLC28A1, SLC29A1, SLC66A3, SLC67A1-AS, SNRNP70, SNX13, SP100, SPAG8, SPP1, SPRED2,
SQSTM1, SRD5A2, SRD5A3, SSBP2, STAG3L1, STAM, TAF1C, TAS2R7, TAX1BP1, TCP1, TEAD3, TEDAR, TEX13B, THPO, TMEM127, TMEM164, TMEM8B, TMPRSS15, TNFSF12, TNK1, TNPO2, TRBC2, TRIM15, TSPO2, TTLL5,
TTTY14, TTTY15, TUBA8, TULP1, UBAC1, ULK1, UPK2, URB1, USP14, USP27X, USP53, UTY, VANGL1, WHR1, WSCD2, ZER1, ZFY, ZIM2, ZNF12, ZNF335, ZNF446, ZNF639, ZNF768, ZNF780B, ZXDC

Down-regulated or lower (300):
B3GAT1 SIGMAR1 AP1AR MOSPD2 SFRP1 FRMD4B BACE1 DHRS7 CCIN SGTA RETSAT LRRC20 SLC18A3 SHLD2 CDK5RAP3 ATP1B1 TMEM97 GPN3 IST1 MAGEA11 TRBC1 EDAR CHEK2 CRYGC EVC
CPSF1 RIOX1 KLHL20 COMT NFE2L2 CPSF6 BMP8A KIF2C TSPAN32 AGER UBR7 CSTF2T MCM9 KIF18A TSKS AKR7A3 NCLN C1QL1 GZMK KIF23 RPS19 ROBO4 PIN1P1 RPS18 GPATCH2
MAK16 MCF2L2 BLZF1 PLCH1 MSH6 SEMA4D CYP2R1 SPTLC2 IL27RA CALM1 RTF2 POM121L9P HYOU1 CYLC1 CHST10 PRKAA1 FNDC8 LOC100130741 SYDE1 HTRA2 RCN3 ANTXR1 CDK10 AGO2 RPL13A
CFAP69 URB2 DYNC2I1 LEF1 CLEC1B SMARCC2 MED4 KIF20B PCBD1 UQCR10 CTNND2 TTC4 VN1R1 MYO19 PUS1 SLC35D2 OSBPL10 RPSA YIPF5 DTWD1 CCSER2 PCNX4 GATA4 POLR3B ANKS1B
KLC1 ACP2 ATP6V0A2 INF2 PPEF2 SPPL2B AQP2 CETN3 CCDC70 TAF2 CCR5 RNF32 OTUD7B ITGAE MNAT1 CDKN3 DONSON UBE2I GALT RASA3 DZIP3 ZNF280B RPL9 CDH7 SH3YL1
RPS15 SOCS2 DEFB126 TSN HMGB1 CYCS CCT8L2 BMP8B SCTR RHBDD3 LHX5 TOR1B ROR1 SERINC3 PMPCA NXT1 THEM6 BAP1 ARL1 SPTAN1 MIF UBA2 PHAF1 NR3C2 CSNK1G2
RPL39 SKIC8 MRPS2 DGUOK DDX51 CER1 PLA1A DIAPH1 OR10C1 SPAG7 BORA TSC1 MRPL40 NKTR FLT4 SNX17 AASDHPPT SAGE1 RTCB TEX264 KCNQ4 LUC7L3 TMEM168 GOLGA4 STX2
RFC2 KIF15 NUP85 GPC5 HOOK1 DAPK1 PDS5B ZMYM3 SPTLC1 MPL STAMBPL1 NOL12 ABCF3 WASHC5 GCN1 EXOG KIR3DX1 SURF2 HDAC6 CEP112 RAD51 ERCC8 TRPV1 MGAT4C NCK1
TMEM120B TRAIP GP6 POU3F2 GLP1R RPL7A SIPA1L1 TOPBP1 ZW10 ANXA6 SYCP1 RASSF1 PPP2R5A ZNF506 CHEK1 C5AR2 CCDC106 NOP56 LIMS1 DDX19A SH3TC2 CD58 TFCP2 SLC38A12 ZNF16
CYP2A7P1 KIF1C SPOUT1 RRH CDKAL1 NR2C1 S1PR2 MRPS16 GJA8 COMMD8 RNF126P1 AKR7A2 CSK RPS23 PICALM RHEB CLTA RPS6 NT5M CSTF1 NCALD SEC22A RRP1B PLOD1 NSF
ZNF771 MAN1A2 FH APOBEC1 NPC1L1 MTNR1A MRE11 ELAVL2 SERINC5 CYP4A11 PPY ATG10 SLC35F2 MAP1A TRAC EFCAB11 FCHO1 NOX3 PTENP1 JPT2 CAPN6 DBF4 METTL5 SLC13A2 SIRT7
PRR16 CDC25A GRIN2B ADAMTS7 NT5C MIA SRSF3 NUP93 BMPR1B TYRP1 CDH4 ARHGAP24 UTP20 ATP5IF1 VTI1B CTRC UTP18 SGSM3 PRKACG BTF3 RBMXL2 CYB561D2 RPL39L SLCO5A1 IGHV5-78
